# BA-46-QO78_1uM

Organism: Homo sapiens
Source: Harmonizome dataset NIBR DRUG-seq U2OS MoA Box Gene Expression Profiles
Set type: drug perturbation
Association: gene-drug perturbation associations by differential expression of gene following drug perturbation
Measurement: gene expression by RNA-seq

Dose=1uM, 4-(2-Acetyl-5-ethyl-7,7,10,10-tetramethyl-8,9-dihydronaphtho[2,3-b][1,5]benzodiazepin-12-yl)-3-fluorobenzoic acid, Retinoid RXR Antagonists targeting RXRA (Novartis, 44427077)

Increased expression (19):
- CSNK2B (casein kinase 2 beta)
- APRT (adenine phosphoribosyltransferase)
- RPL12 (ribosomal protein L12)
- TIMM8B (translocase of inner mitochondrial membrane 8 homolog B)
- ZNF563 (zinc finger protein 563)
- NDUFA11 (NADH:ubiquinone oxidoreductase subunit A11)
- QTRT1 (queuine tRNA-ribosyltransferase catalytic subunit 1)
- LGALS1 (galectin 1)
- ROMO1 (reactive oxygen species modulator 1)
- NBEAL1 (neurobeachin like 1)
- MT1E (metallothionein 1E)
- FAU (FAU ubiquitin like and ribosomal protein S30 fusion)
- NME1 (NME/NM23 nucleoside diphosphate kinase 1)
- ATP5MF (ATP synthase membrane subunit f)
- COQ9 (coenzyme Q9)
- PSMB6 (proteasome 20S subunit beta 6)
- MYL12B (myosin light chain 12B)
- NDUFS5 (NADH:ubiquinone oxidoreductase subunit S5)
- PTTG1 (PTTG1 regulator of sister chromatid separation, securin)

Decreased expression (6):
- PKM (pyruvate kinase M1/2)
- KPNB1 (karyopherin subunit beta 1)
- AP1B1 (adaptor related protein complex 1 subunit beta 1)
- SFTPA2 (surfactant protein A2)
- TLN1 (talin 1)
- FSCN1 (fascin actin-bundling protein 1)

Link: https://pubchem.ncbi.nlm.nih.gov/compound/44427077
